CPC019 VCAP 24H-BRD-K31856043-10.0
Homo sapiens, Enrichr library LINCS L1000 Chem Pert

Set type: genes differentially expressed after treatment with a drug or compound
Resource: https://clue.io/

Up-regulated or higher (81):
SPACA9 TMCO1 ASF1A CALU CREB3L1 CTF1 DOCK6 RBM15B DLGAP2 EPN2 DPM2 CDADC1 CREB1 ASPN PKP3 FLT1 HSD17B11 GOLGA2 ANXA2P2 ADCK2 RPL18 FLNA SNCA METTL4 CEP97
APEH JUN DNAH6 ANKRD12 CHKB C2 CFH CAST AKT1 CDHR1 RABL6 ASCC3 AOX1 CRBN APOB ADCY9 NQO2 SYNGR3 IQGAP1 APOE ZWILCH EP300 PLS1 CBLL1 MNAT1
DYNC1LI2 GAPDH ADCYAP1 CYP17A1 GAR1 CCNA2 ARHGAP12 CASKIN2 CCDC144A ARTN ESYT1 ADH5 ARRB2 CCKAR MAIP1 CD81 BLOC1S1 LIMCH1 ETAA1 ANXA2P1 CEBPD GTSE1 RPAP1 ANGEL2 SPAG7
BLNK ALPG GYS1 PTK2B CLN3 CDKN2D

Down-regulated or lower (24):
ABHD2 ADGRE3 ARSD CDK2 CLIC3 CNOT4 CPNE6 CPOX CUL9 DNAJC9 DTNB EED EIF4EBP1 GMDS GRAMD4 GUCY1A2 H2AC6 HLA-DRA HTR2C HTR3A IQSEC3 NPAS2 TAF6 UBE3B
